Gene list: Mir-23 27 24 Clusters GSE75909 2
Species: Mus musculus
Database: Enrichr library RNAseq Automatic GEO Signatures Mouse
Study: GSE75909
Set type: genes differentially expressed between conditions of a GEO RNA-seq study

Up-regulated or higher (250):
Ffar1, Scd1, Bcl6, Ms4a6c, Chst3, B4galt4, AI607873, Stxbp1, Lyn, Kif3a, Ighv1-72, Zeb2, Ndrg1, Leprot, Neurl1b, Esm1, Tmem263, Edaradd, Napsa, Slc27a1, Nrgn, Klrc1, Gpat3, Dram1, Zhx2,
Nudt4, Tcf4, Ddc, Ryr1, Arhgap10, Gm43247, Cadm1, Myadm, Muc3a, Dok2, Cd300c2, Fscn1, Npas2, Plek, Bcas1, Kctd14, Stx3, Sptb, Marchf1, Cd22, Kmo, Fam221a, Kynu, Gabarapl1, Snx8,
Nr1d1, Septin2, Pmaip1, Siglech, Trim59, 4921513I03Rik, Slc39a4, Btd, Gm14292, Tmed10, Plin2, Ptgfrn, Ppp3ca, Cobll1, Slc35e4, Wdfy4, Anxa7, Alcam, Klf1, Fcmr, Ormdl3, Cxxc5, Cdc42ep3, Ppp2r3a, Pax5,
Lpar3, Iglc1, Lysmd2, Ogfrl1, Samhd1, Vdr, Skp2, Gm12164, Sesn1, Itgb1, Nrp1, Lrrk2, Tgfb3, Ahnak, 2510009E07Rik, Ptpn3, Spib, Dok4, Phex, H2-DMb2, Unc93b1, Camk2n1, Ms4a1, Cirsr, Icos,
Pparg, Stac2, Nptn, H3c6, Cr2, H2-Eb1, Hmgn5, Slc39a1, Nkg7, Tef, Ighd, Cd79a, Abi2, H2bc8, Dnase2a, Cd74, Plcg2, Rora, Ppp2ca, Ptpro, Anxa4, Ret, Ypel2, Rgl1, H3c14,
Sirpb1a, Pnldc1, Pla2g15, Anp32e, Rab1a, Pdgfb, Pafah1b2, Ighv1-64, Smim3, Micu1, Alox5ap, Kcnip3, Itgb5, Plekho1, Lxn, Clec7a, Tlcd1, Ago4, Gzmk, Hip1r, H2-Aa, Ybx3, H2-Ab1, Mef2b, Ifi211,
Tmem237, H2bc4, Cd24a, Gpm6b, Rhoq, Ckap4, Igf1r, Dab2ip, Bank1, Bhlhe41, Gfra2, Hpse, Dipk2a, Eef2k, Sec22a, Eomes, Mid1ip1, Rassf8, Chst11, Ptafr, Synpo2, Cxcr4, Igkv6-17, Phf19, Sirpb1b,
Gm13517, Sdc1, Eps8, Arl8b, Evi5, Lrrc59, Msantd4, Slamf7, Metrnl, H3c15, C3, Chn2, Cchcr1, Siglecg, Pck2, Gm7153, Igtp, Bcl2a1d, Pld4, Marcks, Anxa2, Aopep, Syk, Sned1, Il17rd,
Fcer2a, Tbx21, Adgre4, Cdv3-ps, Cd44, Rubcnl, Slc40a1, Arl15, Mefv, Abca8b, Etv5, Rxra, Ell3, Tnfsf11, Cacna1d, Rasgef1b, Litaf, Cfap157, Tspan13, Stom, Dgat1, Parvb, Itgax, 1500009L16Rik, Gng2,
Zfp827, Galnt14, Cxcr6, Cx3cr1, Ptprd, Emp1, Cers4, Blnk, Drp2, Pak6, Ywhaq, Fam43a, Lancl2, Ctnna1, Carmil1, Iglv1, Slc16a7, Lonrf3, Cd19, Nelfa, Pbx1, Mef2c, Mcub, Igsf8, Pnp

Down-regulated or lower (250):
Drc1, Wscd2, Mroh2a, Gm15267, Dnajb5, Pacsin1, Pwwp4a, Arsg, Bmp8b, Zfp345, Kif1b, Slc28a2, Uvssa, Ldhd, Aldh5a1, Dock4, Cenpt, Emid1, Zfp989, Dnaja3, Runx1t1, Gm15497, Stkld1, Wars2, Mettl21c,
Sanbr, Fam240a, Chd5, Gm9396, Myom1, Camk2g, Dbn1, Pdk1, Sfmbt2, Carns1, Ndufa11b, Cdh13, Zfp987, Ccar2, Pglyrp2, Eef2, Zfp879, Zfp991, Fibcd1, Urb1, Padi3, Zfp408, Hjurp, Sh2d3c, Gm14416,
Smad1, Afp, Gatb, Sidt1, Cyb5rl, Mrm1, Hsd11b1, Gm8752, Flt3l, Epb41l1, Sv2a, Pou6f1, Slx4, Gas2, Ampd3, 1700028K03Rik, Gm5611, Rgp1, Sptlc2, Creb3l1, Pus7l, Chrnb2, Zfp781a, Zyx, Zfp985,
Rps6kl1, Cpne1, Igsf23, Trav7n-6, Henmt1, Dcst1, Mapk14, RP23-67F4.3, Plekha4, Gm14586, Tns4, Rbak, Tes, Pabir2, Dip2c, Spsb1, Maneal, GM28372, Dcst2, Nme4, Trbv15, Gm9722, Xntrpc, Retreg3, Glyctk,
Treml2, Gm15596, Pafah2, Zfp984, Pprc1, Gm28539, B630019K06Rik, Esr1, Vopp1, Zc3h6, Ptpdc1, Zpbp, Supt7l, Slc7a1, Gm6342, Sema4b, Rps6ka2, Rara, Rps16-ps2, Trav7d-2, Srf, Slpi, Nmnat3, Ywhaq-ps3, Nmrk1,
Tpt1-ps3, Suclg2, Epm2a, Gm5884, Tbc1d16, Gm19680, Sorcs2, Blm, Ksr2, Cpap, Cct6b, Lin7b, Gm6085, Pkd1l3, Trav14-2, Taco1, C2cd2l, Gm6710, Tspan9, Nrros, Fmo1, Nlk, Angel1, Timp1, Poli,
Tmtc1, Hba-ps4, Acap3, Colgalt1, Plce1, Gm6794, Acoxl, Gm4971, Entpd6, Pik3cd, Galnt1, Wwc2, Amz1, Ankrd53, Tent5a, Treml6, AC109138.1, Gm18588, Rgs19, Syn1, Dph1, Adamts14, Acad10, Lasp1, Gm29094,
Srsf12, Jag2, Map3k14, Gmip, Fam174b, Mob3c, Gm12669, AI854703, Kifc5b, Fgf2, Trav13n-2, Scnn1a, Rpl18-ps2, Rpl10-ps2, Tex13b, Acacb, Ankrd13a, Apoo-ps, Gm2058, Pskh1, Gm13586, Boll, Srms, Gbp11, Lair1,
Ppp1r13b, Rps2-ps5, Myo18b, Hemk2, Trav9d-4, Relt, Fbxl4, Pla2g3, Cdh5, N4bp2, H6pd, Slc37a1, Elf4, Gabrr2, Ppp3cc, Gm13196, Ftl1-ps1, Klhdc2, Rpl10a-ps4, Gm8935, Oplah, Zcchc14, Slc16a5, Tfcp2, Gm6170,
Sfxn1, Trav13d-2, Gm3973, Grk6, Gucd1, Zfp988, Rgs11, Gm5559, Gm43941, Cklf, Ppm1j, Pcsk4, Gm43552, mt-Nd6, Kti12, Pusl1, Stum, Zfp784, GM28285, Trpv4, Adgrd1, Ppm1h, Adam6b, Clcn3, Neb
